Organism: Homo sapiens
Source: Enrichr library RummaGEO DrugPerturbations 2025
Set type: genes differentially expressed after treatment with a drug or compound
Resource: https://rummageo.com/

Up-regulated or higher (626):
DGKK, FAM53C, NALF2, SOX21, TMEM25, ZNF211, HAPSTR1, RMND5A, PDLIM1, ZDHHC21, EGFL7, TCP1, ADNP2, RPRD1A, AGR2, AKT2, NFASC, PON3, DNAJA4, PNMA6A, CALCA, GCA, FGFR1OP2, VSIG2, CSGALNACT2,
INA, ENDOD1, LGMN, NGEF, SPRY4, H1-0, CLCNKA, PABPC1, PRR13, LZTS1, ETV5, NUP98, FAHD2B, AKIRIN1, ESYT3, KIAA0319, HAPLN3, WLS, GALM, HOXB13, HBEGF, MOSPD1, GALC, OASL, FAF1,
FAM135A, PDE3B, NPY1R, SLC8B1, JUN, SULT4A1, PRXL2A, WIF1, RCOR2, RHCG, CTSV, SLC25A21, GPRASP1, GAREM1, ATP1B1, P2RY1, CCDC177, EBF3, PRAME, TMEM200A, EHD4, PGAP2, SIRT2, VAMP8, CADM2,
ZDHHC9, CSRNP2, B3GNT7, CENPVL3, REEP2, KRT8, C19orf33, SESN3, RAMP3, CHRNA4, ROPN1L, GALP, CEBPG, PGM2L1, C7orf57, ENPP5, NR5A1, ZRANB1, PLEKHA1, RAB11FIP1, ACVR1C, CDPF1, RNF157, PCDHB16, ADRA1B,
SEMA4G, RRAGC, TBC1D30, XKR8, LRRC8B, NHERF1, PODXL, ARHGAP26, UBC, HPCAL4, WASF3, JMY, PARP16, PRSS3, DPF1, CES1, GPR137B, ZNF184, TEX9, SH3BGRL2, ARHGEF3, ANOS1, EFEMP1, RPS6KL1, ZNF778,
MAP2K1, CITED2, EZR, TOR1AIP2, SFRP5, DIRAS1, WDR47, DLX3, MPP7, RHBDD1, GNL2, TMEM41B, QNG1, SLC30A2, ZNF641, TBX18, ULBP2, GGA2, ST8SIA4, ALAS1, ARRB2, ZNF185, MYORG, MST1R, ERRFI1,
CERS6, BCL10, CNNM4, PLCG2, SIRT1, NIPSNAP1, DHDDS, HSPH1, BAIAP2L1, P4HA3, MT1E, PTPRH, CUX2, OSBPL6, CEP15, SYNM, IL17RD, EPCAM, SCAMP5, CHMP4C, LRRC75A, SLC12A2, HERPUD1, SLC48A1, ZNF780A,
DUSP12, P2RX5, MUC3B, TSPAN15, MARVELD2, MSL3B, RCOR1, TRPV2, HSPA4L, SLC41A2, GM2A, FAM220A, MT1A, EID2, SEMA3E, GPC4, HECA, TOX3, SLC2A13, RIMKLA, LMCD1, SLC6A17, SPTSSB, SLC60A2, PI4K2A,
S100A4, CACHD1, RNF38, MPV17L, FBL, PIGH, PRKAA2, HSPA12A, RIBC2, CADM4, LAMC2, RHOB, ARSI, CRABP2, TTYH2, LDLRAD3, PLTP, CCDC126, F8A1, RAB3IP, RSPO1, FRMD5, SPAG9, OSBPL10, RHPN2,
CFAP91, SESN1, DHRS2, EIF3K, TC2N, TSPAN13, KDM1B, TAFA4, ADRB2, OTOP2, EPHB3, CXADR, GPIHBP1, ZSWIM5, PARD3, CYFIP2, SEPTIN6, H4C15, ZNF277, LACTB2, STMN2, ICAM1, BARX1, TSPAN33, GOLT1A,
UNC5C, ARL13B, GAREM2, PARM1, RAB6B, VWA5A, APLP2, IRAK3, GRHL1, HOXA1, DSCAML1, GCC1, GDF11, DTNB, TPD52, TES, MYEF2, SYBU, EPB41L5, RHOU, CPM, CARS1, DMBX1, HES2, ISL1,
WASF1, GPRC5A, CKMT1A, ATF3, REM1, MTSS1, CDKN2C, PTGS2, CD83, TENT5C, FAM241A, BEND4, AGTPBP1, BMP6, ATP1A3, SFTPA2, FLT3, ANKRD42, RAET1G, MAL2, HEYL, TSPYL1, SESN2, RMC1, TXNL4A,
GLS2, PITPNC1, NEDD4L, SLC19A3, FLVCR2, CYSTM1, RETSAT, GDI1, PLS1, BCL6, CCDC92, TUFT1, RETREG1, TUBB2B, ABCG1, KIRREL2, CRHR1, JAM3, PELI1, FGF19, HOMER2, DNAAF3, MYO6, PRKCZ, SORBS1,
DNAJC1, KCNK13, PABPC4, SLAIN1, YWHAG, PLAG1, NOCT, ASAP3, SELENOV, TSPYL2, RFPL4A, MXD1, STRBP, NRIP3, PCDHA12, ESX1, SLC7A3, TMCC3, KLHL14, RFX6, ZFAND2A, ZFP36, CCNYL1, SGK1, EGR4,
CHEK2, TIMM50, ABLIM1, ZDHHC19, PPP1R1B, CLASP1, CXCL8, FBXO27, ART5, RNF128, NPPC, USH1C, NFIA, CCND2, WDR26, ERO1B, GCGR, RND3, UBE2E2, FAM241B, RASL12, TTC39A, PPARG, CLMN, GPHN,
USP53, IER2, ERMP1, KLHL15, TSPYL5, TMEM86A, SMAP1, LRRC1, CD40, SLC25A19, SOCS3, HSD17B12, EFHD1, SIAH2, SLC4A8, RNF182, DNER, CCN2, MICB, MARCHF8, CHST11, PLEKHB1, RNF180, PPP2R5B, ZCCHC12,
DDIT3, EPB41L4B, ADPRH, RNF149, MCTP1, TSPAN18, RIOK3, OCLN, AGFG2, MLF1, SUSD3, STK38L, NME5, SKAP2, GARS1, PAF1, CCSER2, GPX3, PPY, TNFSF9, KLF4, EEPD1, CHAC1, MICA, KLF14,
TRNP1, ZNF761, ATOSB, EPHA3, BCL2A1, PAIP2B, TMEM41A, LRRC20, CDIN1, PACC1, BMP8B, SLC6A8, NCEH1, GFPT2, ARL4C, PPM1E, REPS1, GRIK5, HMOX1, CRABP1, DACT3, DMAP1, AAMDC, PPP2R2C, RBM11,
DDAH1, NCAPG, SERPINI1, MYO1B, TRIM15, FOS, ZNF770, IL18, TRIB1, PDK4, CHRM4, POLR1E, BCL2L11, DEPDC7, SGPL1, LDAF1, INPP5A, TNFRSF1B, MED29, EMB, KIF5C, CSRP1, AQP3, HTR1D, MAN1A1,
LPCAT2, RND1, UAP1, FOXJ1, DNAJC6, ANKEF1, DDX43, DAAM1, DUSP5, TMC6, STX7, GPR155, HERC5, RNF144A, TMEM74, GBX2, BTG1, NRARP, ASNS, SSTR5, SLC27A2, PTGER4, ZNF622, SERPINE1, SLC30A1,
TM7SF2, YBX2, KHDRBS3, MT1X, TPRG1L, BMERB1, KIF20B, APBB1, HAND1, KDM6A, SDR16C5, HSPA5, FAM110C, PRKCG, DYNLL2, ZCCHC7, HAP1, MARCHF3, JPT1, SFMBT2, TBC1D12, NMNAT2, ZBTB8B, XKRX, SOWAHC,
MAPRE3, TFDP2, INPP5F, TRIM36, GSTO2, RNF19B, CENPV, ZNF214, DAGLB, YKT6, CALY, GABRB2, CPEB4, TOX4, IER3, SMIM29, KBTBD8, SLC8A2, EPOP, ZNF780B, MAP1LC3B, GLCCI1, RORA, RAPGEF5, FYRD1,
RITA1, PPM1G, CLDN1, GRB2, SLC38A1, CDCP1, CA8, TDRD5, UCP2, PITHD1, INTS15, ANKRD1, CHKA, GAN, ABAT, PRG2, KRT18, C1orf115, DNAJB1, PKIB, MAPRE2, GRB7, PSMC4, MXI1, ASB6,
PIM2, SIRAL1, HAS3, CCDC6, ASRGL1, MYO7A, SPRED2, ABTB2, KIAA0040, TENT5B, NUP62CL, FOXI3, GJB6, ZBTB10, CLVS2, SLC1A4, F2RL1, TGM2, PKP2, KLF11, DGKE, BBS5, GCH1, ABLIM2, FUT4,
DUSP6, EFNB2, TTLL7, ULBP3, HABP4, CAMK2G, SLC29A2, ZNF30, CPVL, RPP25, SYP, FYN, AGPAT4, F11R, CSRNP1, SLC25A4, PDRG1, ANKS6, ECH1, UBASH3B, AIF1L, RDH13, CHORDC1, FAM171B, FAM174B,
LOC102724023

Down-regulated or lower (722):
ABCE1, ACLY, ACO2, ACSL5, ADAM12, ADAM9, ADAMTS1, ADGRA3, ADI1, AGPAT3, AIFM2, AIMP1, AKAP6, AKR1B1, AKR1B15, ALDH16A1, ALDH3A1, ALDH3B1, ALPK1, ALYREF, ANKRD10, ANKRD13C, ANKRD44, ANLN, ANP32B,
ANXA1, ANXA6, AP1S1, APH1A, APOBEC3B, APOBEC3C, APOBEC3G, APOL3, APOL6, AREG, ARF1, ARFGAP2, ARHGAP11A, ARHGAP9, ARLN, ARMC6, ARNT2, ARPC4-TTLL3, ARSD, ASB5, ASPH, ASPM, ATL1, ATP1A4, ATP5MF,
AURKA, AURKAIP1, AURKB, AXL, B3GNT9, B4GALT2, B4GALT5, BACE2, BARD1, BCAR3, BCLAF1, BECN1, BEX3, BICC1, BIN3, BORA, BRD8, BRIX1, BST2, BTN3A1, BTN3A2, BTN3A3, C1QTNF6, C1RL, C1S,
C2CD2, C5orf15, CA12, CADM1, CALM3, CAPN2, CARD6, CARD8, CASD1, CASP4, CAV1, CBFB, CCAR2, CD1D, CD44, CD99, CDC20, CDC27, CDC42, CDC42EP3, CDCA3, CDCA7, CDCA8, CDH11, CDH13,
CDH6, CDK15, CDK4, CDKN1B, CDKN2B, CENPN, CEP41, CERK, CERS2, CHMP1A, CHMP7, CHRAC1, CHRM2, CIRSR, CKAP4, CKLF, CLCC1, CLIC1, CLMP, CLSTN2, CMTM3, CNN3, CNOT9, CNPY4, COG4,
COLEC12, COPS7A, COPZ2, COQ9, CPED1, CPNE1, CPQ, CPT1C, CRMP1, CROT, CSTF1, CTDSPL, CTSB, CTSF, CTSS, CUL4A, CXCL12, CXXC5, CYB561A3, CYBRD1, DAAM2, DARS2, DCAF7, DCAKD, DCBLD2,
DDR2, DDX17, DDX39A, DDX39B, DDX5, DDX56, DDX60, DEK, DELE1, DGLUCY, DHFR, DHRSX, DHX15, DHX35, DHX9, DIPK1A, DIS3L, DNAJB14, DNAJC22, DNAJC7, DPEP3, DPM3, DPYD, DPYSL2, DPYSL3,
DRAM1, DSE, DTX3L, DUS2, DUSP3, DUSP4, DYRK1A, EARS2, ECM1, EDIL3, EFEMP2, EIF5AL1, ELL2, ELP3, ELP6, EMP1, EMP2, EMP3, EPHA4, EPHA5, EPHX1, EPM2AIP1, ERAP1, ERAP2, ERGIC3,
ERLIN2, ESD, EVA1A, EXOSC2, EXOSC8, F2RL2, F3, FADS2, FAM111A, FAM114A1, FAM20B, FAM20C, FAM32A, FANCD2, FASTK, FBLIM1, FBLN7, FBN1, FDFT1, FDPS, FEN1, FGF13, FKBP7, FKBP9, FLII,
FLOT1, FMC1-LUC7L2, FOXF1, FSTL1, FTL, FTO, FZD1, FZD2, FZD7, G0S2, G6PC3, GABRA2, GABRB3, GBE1, GBP1, GBP2, GBP4, GCLM, GEMIN4, GFRA1, GGT5, GINS2, GLB1, GLIPR1, GPNMB,
GPR161, GPR176, GPR183, GPX8, GRWD1, GSDMD, GSDME, GSR, GSTK1, GTF2I, GTF2IRD2B, GTPBP6, GTSE1, GUCD1, GYPC, HDGF, HDGFL3, HECW1, HERC6, HFE, HGSNAT, HIBADH, HJURP, HLA-A, HLA-B,
HLA-C, HLA-DMA, HLA-DPA1, HLA-DRB1, HLA-DRB3, HLA-DRB5, HLCS, HMBS, HMGB2, HMGCS1, HMGN2, HMMR, HNRNPA3, HNRNPD, HNRNPH1, HNRNPK, HNRNPL, HNRNPR, HSD17B2, HUNK, IFI16, IFI44, IFNGR2, IFRD2, IGFBP3,
IGFBP4, IGFBP6, IGFBP7, IKBKE, IL15RA, INTS10, ITFG1, ITGA8, ITGBL1, ITM2C, JADE2, KANK1, KCNMA1, KCTD12, KDELR1, KEAP1, KIF20A, KIF22, KIF2C, KIF4A, KIFC1, KIRREL1, KLF9, KPNA2, KRT81,
KYNU, LAMB4, LAPTM5, LARS2, LASP1, LEF1, LEPROT, LHFPL6, LHX8, LIMCH1, LITAF, LIX1L, LMNB1, LOX, LPAR1, LPXN, LRRC41, LSM1, LTBR, LYPD1, LYPD6B, LZTS2, MACROH2A1, MAK16, MAP3K20,
MAPK12, MARCKS, MATN2, MATR3, MBNL3, MCM3, MCM4, MCM5, MCM7, MCRS1, MEAK7, MECOM, MED4, MEPCE, MGST1, MID1IP1, MLLT11, MMP12, MMP14, MMP2, MOB3C, MPDU1, MPPED2, MRPL24, MRPL54,
MRPS18B, MRPS27, MSL1, MSN, MTA2, MTAP, MTBP, MTDH, MTHFD1, MTUS1, MTX1, MUSK, MVP, MYD88, N4BP2L2, NAGLU, NASP, NCAPD2, NCAPG2, NCAPH, NCAPH2, NCSTN, NDRG1, NDUFS2, NEDD4,
NEIL3, NEK6, NELFCD, NFE2L2, NMT1, NNT, NOB1, NONO, NPPC, NPTX1, NR2F1, NR3C1, NREP, NRP1, NRSN2, NSMAF, NSUN4, NUCKS1, NUDT3, NUP50, NUP85, NUTF2, NYAP2, OBSL1, OLFM1,
OLFML2B, OLR1, OSMR, P3H1, P3H2, P3H3, PAN3, PANK2, PANK4, PAPSS2, PARP4, PARVA, PATZ1, PCDH18, PCDHB14, PCDHGC3, PCID2, PCOLCE, PDE5A, PDGFD, PDLIM2, PDS5B, PEF1, PES1, PFKL,
PHETA2, PHF19, PHF23, PHGDH, PIGU, PIGW, PIP4K2B, PITPNB, PITX2, PKM, PKNOX1, PLEKHA2, PLEKHO1, PLK1, PLK2, PLK4, PLPP4, PLPP5, PM20D1, PMF1-BGLAP, PMM2, PNKD, POGLUT3, POLDIP3, POLR3D,
POMGNT1, PPIB, PPIF, PPM1M, PPP1R14B, PPP2R1A, PPP2R2B, PPP5C, PRC1, PREX2, PRMT1, PRMT2, PRNP, PRSS23, PSMB8, PSMC3, PSMD7, PSME3IP1, PSRC1, PTGFRN, PTGR1, PTPN9, PTPRG, PTPRJ, PUF60,
PXMP2, QARS1, RAB27A, RAC2, RANBP1, RANGRF, RARB, RBBP4, RBBP7, RBFOX2, RBL2, RBM23, RBM39, RBMS1, RBMX, RBX1, RCBTB2, RCC1, RCC1L, RCC2, RCCD1, RCN1, RFC3, RFLNB, RFTN1,
RHOBTB3, RIN2, RMI2, RNASE3, RNF145, RNF150, RPN2, RRAD, RRP7A, RWDD3, S1PR3, SAMD9L, SCARA3, SCO1, SEC24D, SECTM1, SEMA3A, SENP3, SEPHS1, SEPTIN8, SERF1A, SERPINB8, SERPINE2, SERPINH1, SESTD1,
SF3B3, SFXN1, SGCE, SH2D4A, SHISA5, SHMT2, SIRPA, SKA2, SLC12A8, SLC16A2, SLC16A9, SLC1A1, SLC20A1, SLC2A1, SLC2A10, SLC35B2, SLC35D1, SLC35H1, SLC37A2, SLC39A1, SLC39A7, SLC3A2, SLC43A3, SLC7A11, SLFN5,
SLIT2, SMARCB1, SMARCE1, SMOX, SMURF2, SNAI2, SNRPB, SNRPG, SNTB1, SNX5, SORD, SP100, SPAG7, SPANXA1, SPARC, SPART, SPOCK1, SRD5A1, SRI, SRPX, SRSF2, SRSF4, SRSF6, SRSF7, SSRP1,
STAP2, STING1, STMN3, STT3A, SUMO2, SV2A, SYDE1, SYNGAP1, SZRD1, TACC1, TACO1, TADA3, TAGLN2, TALDO1, TAPBPL, TBC1D2, TBXAS1, TCF25, TCF7L2, TEAD2, TEF, TENT5A, TFDP1, TFPI, TFPI2,
TGFBI, THY1, TIA1, TIMP3, TK2, TKT, TLCD3A, TLR4, TMCO4, TMED1, TMEM101, TMEM132B, TMEM138, TMEM158, TMEM203, TMEM258, TMEM52B, TMEM80, TMPRSS4, TMSB4X, TMTC1, TMUB2, TNFRSF1A, TOE1, TOMM34,
TOMM40, TOP2A, TP53, TPM1, TPM4, TPX2, TRHDE, TRIM16, TRIM38, TRIP13, TRIP6, TRMU, TRUB2, TSKU, TSPAN7, TTC14, TTF2, TUBA1B, TUBA1C, TUBB, TUSC1, TXN2, TXNDC15, TXNDC5, TXNIP,
TXNRD2, TYMS, U2AF1, UBAP2L, UBE2C, UBE2G2, UBE2L3, UCHL1, UFM1, UQCC1, UROD, USP13, USP22, USP46, USP5, USP9Y, UST, UXT, VAMP5, VCAM1, VDAC1, VPS25, VPS36, VPS52, WBP11,
WDR18, WNT5A, WNT5B, XPO7, XRCC1, YBX3, YWHAE, YWHAH, ZBED1, ZBTB2, ZEB2, ZFP91, ZFX, ZMYND11, ZNF207, ZNF395, ZNF415, ZNF470, ZNF512, ZNF521, ZNF655, ZRANB2

Set: GSE142210 11 V 0 PANOBINOSTAT HUMAN
Study: GSE142210
